Organism: Homo sapiens
Source: Enrichr library LINCS L1000 Chem Pert
Set type: genes differentially expressed after treatment with a drug or compound
Resource: https://clue.io/

Up-regulated or higher (266):
ZWILCH, KAT2B, CTNNA1, MIA2, DAPK1, CHERP, CCT6A, ZWINT, KCNF1, DHRS12, FAS, APBA1, DSG2, ZC3H7B, ZNF816, ELP4, COL1A1, OSGIN1, BIRC2, PLPBP, CPNE6, AKR1C2, CLU, LIN7A, ATP6V0A2,
BAP1, PTGES, VAMP2, PPP6R1, MARF1, NPM3, NCR3, GNL3L, BCL7C, ABCC6, GNA11, SLC27A3, DDX52, NSG2, COPS8, DPH5, EN2, NFIB, H2AX, CPN2, HAB1, KRT5, ADAM17, CTBP1, FBXO5,
ALAS1, KIFC3, ITGB4, EI24, BAX, FSHB, SEPTIN6, HEG1, CHRD, EDEM3, FYN, TBC1D9B, DCLK1, MFF, PTPRF, SIRT3, TRIM2, PTK2B, RIPOR1, RAB3GAP2, PLXND1, CREG1, CALU, ACOX1, ABCG4,
CCND2, KAT8, FBXO24, CLCN7, CRISP1, GRM1, FBXL14, COPS7B, CEP68, TLR5, NOTCH1, BEST2, GUCY1B2, DYRK2, PRPF18, DTL, CCNA1, AKAP17A, LIMCH1, GALR2, GHR, NOP14-AS1, ANGEL2, CMPK1, CTSS,
CLP1, NPAS2, CAPN1, ARHGAP28, RASA1, PID1, FAM53C, SMC1A, PACC1, GNAI2, ABAT, WASHC3, CDO1, BDH2, LHCGR, CREBL2, ANGPT2, DGCR8, CHIT1, DCUN1D4, GADD45A, ECEL1, MBNL2, PPP1R3D, ADAM23,
CIB2, MTMR7, CPNE3, MCOLN1, CDK10, ANP32A, CCDC144A, DLGAP1, SNX6, NBR1, ALDH1A2, FAM168B, MEIS3P1, ALDH3A2, GNG12, CFH, WWC2, ABCC3, MRPL12, C2CD3, PLS1, ASRGL1, CS, ZXDC, BMP15,
GP9, NPHS2, DPM2, ARHGDIA, RPS16, HMGXB4, PKP3, AURKA, VWA7, ZNF586, PRRC2A, NABP2, ANGPTL2, TDRD3, DKK3, APIP, CASQ2, IMPDH1, CCNA2, CA5BP1, ENSA, VCAM1, LST1, GSTM1, GNAI3,
ZXDB, CYP2A7, ISG20L2, PGM1, CLASP2, EPS8L1, GDF10, AOX1, CA12, APOOL, LAMA3, MACROH2A1, B3GALT4, NOX4, FAM174C, ARL4C, CHD5, DCTD, ADCYAP1, NPM1, TIMP2, FKBP3, ADAM22, NTRK2, PNP,
FZR1, OGFRL1, CDKN2A, FBL, GTF2H3, PACSIN3, ASS1, CNPPD1, APBB2, GK, GRN, IGF2R, CRH, LOC145678, MAP3K4, ETV2, FRS2, GSC2, C1QB, KRAS, EID1, CAMK2B, FSHR, EPOR, DST,
CACNA1F, DNMT3L, IFT122, MPIG6B, SLC17A7, HS2ST1, ABCB6, DR1, NPHS1, CDKN2D, P2RX5, ACAT2, GRK6, TAF7L, ARHGEF18, ARIH1, BHMT2, A4GALT, GUCY1B1, TCP10L3, UBL4A, DMTN, CACNA1D, TEDC2, LMX1B,
AKR1C3, BTG4, XK, MAP2K2, CAPRIN1, CDK13, PPIG, HFE, BFSP2, ABCF3, LIG3, HTR3A, TGFBR2, HMOX2, ATP6V0A1, CD27

Down-regulated or lower (212):
AARS1, AARSD1, AASDHPPT, ACO2, ACTR2, ACTR5, ADCY1, ADD3, ADGRB1, ADGRE3, ADSL, AFF1, AGK, AKAP13, ALDOC, AMD1, APAF1, ARAP2, ARHGAP25, ARHGAP26, ARHGAP35, ARHGEF12, ARL2BP, ARL6IP4, ASAH1,
ASB9, ASGR1, ASMT, ATP2A3, ATP2C1, ATP5MG, ATP6V0E1, ATP6V1D, ATP9A, ATXN7L1, AVPI1, B3GALT1, BAHD1, BLK, BMP5, CACNG2, CALML3, CALY, CAPN2, CAPZB, CARMIL1, CASP10, CBS, CBX3, CCDC93,
CCNH, CCNP, CCNT2, CD3G, CD4, CD44, CD80, CDC14A, CDC42, CDKN1A, CENPE, CEP57, CES2, CHD3, CHRNA4, CLCA1, CLEC4M, CLIC3, CLINT1, CLTB, CNOT7, CNPY2, COA1, COBLL1, COPB2,
COX7A2, CR2, CRB1, CROCC, CRYBB1, CRYZ, CSNK2A1, CSPG5, CTNND1, CTRL, CYLD, CYP1A1, DAXX, DBP, DEGS1, DIMT1, DIPK2B, DMAC2L, DMP1, DNAH17, DNAJA2, DNAJC4, DOK2, DPP6, DSCC1,
DSP, DUS1L, DVL2, EBP, EDA, EFCAB14, ELAVL1, ELK4, EPO, EPS8L3, EVI2B, FBLN2, FBRS, FBXO11, FBXO42, FERMT2, FGFR2, FKBP11, FRMPD1, FRZB, FUBP1, FUT9, GABRR2, GCNT1, GLOD4,
GLRX3, GNPAT, GPR161, H2AC16, HADH, HEATR1, HEMK1, HFE, HLA-DMA, HLA-DRA, HMG20B, HUWE1, ID2, IFFO1, JMJD6, JPT2, KCND3, KLF15, KNG1, KRT8P12, LINC01565, LRCH1, LYRM1, MACF1, METTL4,
MNAT1, MOG, MSH6, NCK2, NOC2L, NOSIP, NPAS2, NPRL3, NQO2, NR3C1, NTRK2, NUSAP1, P2RY13, PCM1, PHGDH, PIGB, PLK1, PLSCR4, PLXNA1, POLD4, POLR1HASP, POP4, PSMB1, PUM2, RAB3GAP1,
RECK, RFX5, RPAP1, SHB, SIKE1, SLC25A46, SMNDC1, SNTB2, STAT5B, SYNE2, SYT11, TAF6, TASOR2, TCERG1, TMCO1, TMPRSS3, TOP2A, TOX4, TRAPPC6A, TRIO, UBE3C, USP14, UTP25, VPS72, WIPF2,
ZMYM2, ZNF839, ZNF84, ZNF93, ZNHIT1, ZNRF4, ZP2, ZPBP, ZRSR2, ZSCAN12, ZSCAN16, ZYX

Gene set: CPC012 MCF7 24H-s1030-10.0
